Mirtazapine
Homo sapiens, Enrichr library LINCS L1000 Chem Pert Consensus Sigs

Set type: genes differentially expressed after treatment with a drug or compound
Resource: https://maayanlab.cloud/sigcom-lincs/#/Download

Up-regulated or higher (242):
ATP2B4, MYB, AGR2, SORBS1, MFSD6, NEDD9, STK26, GUCY1A1, RGS10, ALDH3A2, LGR5, RPS4Y1, STC1, DHRS3, HDHD3, SRPX, PCDH9, PITRM1, DNAJC7, S100P, ESRP1, SPARC, TSPOAP1, CTTN, NDUFA3,
B4GALT6, ALDH1A1, POLR1D, DIRAS3, LMO4, NME4, MGAT4A, BEX1, FBXO11, CERS6, RAB25, MYH11, ALDH1A3, CLDN8, LTF, CCNG1, CEACAM6, VLDLR, PTBP3, CCNB1IP1, ARRB2, WWOX, PAK1, SORT1, CYB5B,
FLNB, NR3C1, PLN, KANK2, TMPRSS2, ARL6IP5, ITM2A, NDRG1, ACTG2, PRKCH, DKK1, AKT3, PIK3R1, S100A8, MYLK, RNF167, ITGA4, HDAC9, G6PD, PTGIS, DNM1L, CDH18, ACP6, PLBD1, CRISP3,
CELF2, SIDT1, COCH, CNN1, SPAG4, CEP70, ANXA6, SELL, LPIN1, PI3, KDM5D, TFF1, NKX3-1, CD84, IKZF1, PLOD2, RPL39L, HACD1, CTSZ, SULF1, LAPTM5, TYRP1, ARHGAP26, ASCL1, HLA-DQA1,
CXCL5, LTA4H, ST3GAL5, ENO2, SFTPA2, HOPX, PARM1, NRN1, CD2, FMO2, SVIL, HEBP1, GNAS, ATP8A1, PDP1, INSR, UCHL1, ABCC3, MUC4, BSPRY, HGF, HIPK3, LLGL2, LYN, MGP,
RAD51C, FAR2, CETN2, KCNMB1, RNF144A, SCEL, CAPZB, ELP5, TNFSF4, DLST, SLC25A14, CXCL3, NAA15, EIF5A, CAMK2N1, LMOD1, MYO5C, HEBP2, SCAMP1, DPM3, BHLHE41, TIMM9, PKIG, TOX3, LSM2,
AGTPBP1, CDH3, TMEM47, FHL1, MMP12, CPVL, TUBB, SLC35A3, ITGAL, JMJD6, SEMA4D, RALGPS1, CXCL2, MNDA, SCD5, MXRA7, FGG, ACP1, CCL18, TGM2, GATA6, ACOX2, NPY, DACH1, LMNB1,
SLC39A4, FCN1, TSPYL5, CCL20, S100A10, EPCAM, SLC5A6, PDIA3, ENC1, SLC15A2, GALNT12, CARHSP1, ERAP2, YME1L1, PCYOX1, SYK, ALDH1A2, PCP4, NUDT11, BCL11B, CD3E, LTBP1, SERPINB6, CX3CR1, LCN2,
SLC44A4, SSX2IP, USP7, SRC, CORO1A, FYB1, RFC2, ITGB1BP1, PGC, ACTA2, CD69, HNRNPA0, EML1, RAB23, PARD3, TMC5, PRMT1, CXCL1, CLEC11A, CEACAM5, STK38L, ADGRL2, SLC47A1, MLF1, GNA14,
RNF130, GPI, ELF3, LCP2, SLC6A14, GNPTAB, S100A9, PLCB4, TKT, S100A7, DNTT, RHOC, RARRES1, DHTKD1, DCXR, SCD, OLFM4

Down-regulated or lower (243):
MT1X, RPS6KA5, ARPP19, SFRP1, RFTN1, MB, MYH2, IFIT3, HSD17B2, SRD5A1, RTP4, MYL1, HOXC10, GAREM1, AZGP1, CHN1, CYP1A1, PTPRZ1, MYBPC2, AIM2, GSTP1, MAGEA3, TNNT1, CFH, PLA2G1B,
MBOAT7, PDLIM4, COL3A1, BEX3, SLC31A2, CD79B, JCHAIN, BAZ1A, MFAP2, STK10, TMT1A, SLC20A1, HLA-B, LY96, TYMP, SCG5, MYL2, PFKFB3, KRT17, NT5E, GALC, PDLIM5, ADAM8, PSMB8, THBD,
MTRR, RGS16, FSCN1, IFIT1, RAPGEF2, DDX21, ANPEP, MAP3K7CL, LAP3, CRK, MYOT, ISG15, DUSP6, TAP1, MT1E, IFI44, APOD, PIP, IFI27, NNMT, ITPRID2, ABHD3, FGFR1, HEY1, PAPSS2,
UCP2, TXNIP, CA12, EVI2A, RNASE1, TNFAIP6, IFI6, TMPRSS3, IRF9, SLCO3A1, TNFRSF25, GADD45A, MX2, MAFB, TIPARP, OASL, CD40, CLEC3B, CRYAB, RAB9A, DNAJA3, SWAP70, CXCL14, VEGFA, MEST,
SERPINA5, MT2A, PFKM, SUPV3L1, SDCBP, GOLGA8A, HTATIP2, GMFB, PELI1, ABCC5, RUNX3, PLA2G4A, HSPA2, GPR137B, RGCC, SLC39A8, IL1R1, AQP1, GAS1, CKM, EXT1, PRRC2C, TNNI1, ECHDC3, CUL4A,
MT1F, ARMCX2, MT1M, SCGB2A1, RSAD2, KLK5, CHST15, CXCL9, HSPA4, SST, TTYH1, IRF7, TIMP1, CCN1, HLA-C, BTG1, LMO2, FADS3, FOXO1, STAP1, CD36, AQP3, SAMSN1, SPON2, HSPA8,
MME, FABP4, DDX3X, SELENBP1, ADIRF, KRT6B, RBBP8, ZNF395, GSTA1, KCNJ15, PLK2, MYBPC1, MT1G, PLEKHM1, SLN, ALOX5, MINPP1, SLC43A3, NXN, FBXL12, KRT5, POU2AF1, FABP5, FGFR2, SCGB2A2,
DSG3, CYB5R1, SOWAHC, HLA-F, CRABP2, SIK1, SLC75A1, LPCAT1, FKBP4, KLHL41, EAPP, LAMA5, IGFBP4, S100A4, STK17A, NOTCH2NLA, RELB, CAMSAP2, PDE4A, HNMT, SASH1, CXCL10, NAT1, TNNI2, IGF2BP3,
CA2, SH3BGRL, RND3, LYPLA1, WNT5A, CNOT4, SDC4, ENO3, SLC30A1, SPIB, GPNMB, MT1H, NCDN, RTN2, SOCS1, KRT23, IFI16, DOCK9, EEF1A2, LSM5, SNAI2, AASDHPPT, ORC1, NTRK2, ARNT2,
TTN, KRT14, TENT4A, BCAM, COL16A1, LIMA1, IGFBP2, SGK1, GRAMD2B, SLC39A6, L1CAM, SCGB1D2, FRZB, CPE, HOXD1, PARP12, MT1HL1, FUT1
